MGS1415 Murine myoblast PGC1a isoform2 overexpression v control GSE42473
Mus musculus, Enrichr library SysMyo Muscle Gene Sets

Study: GSE42473
Set type: genes differentially expressed in disease samples or models against controls
Resource: http://sys-myo.rhcloud.com/

Up-regulated or higher (66):
- Cfap418 (cilia and flagella associated protein 418)
- Nppb (natriuretic peptide type B)
- 5330438D12Rik (RIKEN cDNA 5330438D12 gene)
- Trp53inp1 (transformation related protein 53 inducible nuclear protein 1)
- 5830454E08Rik (RIKEN cDNA 5830454E08 gene)
- Taf1d (TATA-box binding protein associated factor, RNA polymerase I, D)
- Rfc3 (replication factor C (activator 1) 3)
- Wdr45b (WD repeat domain 45B)
- Bloc1s4 (biogenesis of lysosomal organelles complex-1, subunit 4, cappuccino)
- Rbm3 (RNA binding motif (RNP1, RRM) protein 3)
- Fdx2 (ferredoxin 2)
- Igha (immunoglobulin heavy constant alpha)
- Mtg2 (mitochondrial ribosome associated GTPase 2)
- Gfus (GDP-L-fucose synthase)
- Stat2 (signal transducer and activator of transcription 2)
- Uqcc3 (ubiquinol-cytochrome c reductase complex assembly factor 3)
- Ubxn1 (UBX domain protein 1)
- 4930426I24Rik (RIKEN cDNA 4930426I24 gene)
- Urod (uroporphyrinogen decarboxylase)
- Mcm6 (minichromosome maintenance complex component 6)
- Ifit1 (interferon-induced protein with tetratricopeptide repeats 1)
- Ppp1r18 (protein phosphatase 1, regulatory subunit 18)
- Casp2 (caspase 2)
- Grtp1 (GH regulated TBC protein 1)
- Coil (coilin)
- Abhd6 (abhydrolase domain containing 6)
- Ifit2 (interferon-induced protein with tetratricopeptide repeats 2)
- Pla2g2a (phospholipase A2, group IIA (platelets, synovial fluid))
- Oasl1 (2'-5' oligoadenylate synthetase-like 1)
- Gm19325 (predicted gene, 19325)
- Zfp748 (zinc finger protein 748)
- Ramp3 (receptor (calcitonin) activity modifying protein 3)
- Samd9l (sterile alpha motif domain containing 9-like)
- Parp12 (poly (ADP-ribose) polymerase family, member 12)
- Ndufaf8 (NADH:ubiquinone oxidoreductase complex assembly factor 8)
- Tmem140 (transmembrane protein 140)
- Srrt (serrate RNA effector molecule homolog (Arabidopsis))
- Tgds (TDP-glucose 4,6-dehydratase)
- Tnfrsf22 (tumor necrosis factor receptor superfamily, member 22)
- Smg8 (SMG8 nonsense mediated mRNA decay factor)
- Snrpa1 (small nuclear ribonucleoprotein polypeptide A')
- Taf7 (TATA-box binding protein associated factor 7)
- Bex1 (brain expressed X-linked 1)
- Stard3nl (STARD3 N-terminal like)
- Rsad2 (radical S-adenosyl methionine domain containing 2)
- Wbp2 (WW domain binding protein 2)
- Ca11 (carbonic anhydrase 11)
- Myl12b (myosin, light chain 12B, regulatory)
- Sars2 (seryl-aminoacyl-tRNA synthetase 2)
- Usp54 (ubiquitin specific peptidase 54)
- Ppp1r11 (protein phosphatase 1, regulatory inhibitor subunit 11)
- Iigp1 (interferon inducible GTPase 1)
- Lgals3 (lectin, galactose binding, soluble 3)
- Rhoc (ras homolog family member C)
- Ephx1 (epoxide hydrolase 1, microsomal)
- Ccne1 (cyclin E1)
- Ap1s1 (adaptor protein complex AP-1, sigma 1)
- Ifi30 (interferon gamma inducible protein 30)
- Smarcd2 (SWI/SNF related BAF chromatin remodeling complex subunit D2)
- Pisd-ps1 (phosphatidylserine decarboxylase, pseudogene 1)
- Triobp (TRIO and F-actin binding protein)
- Tcim (transcriptional and immune response regulator)
- Gt(ROSA)26Sor (gene trap ROSA 26, Philippe Soriano)
- Ddx60 (DExD/H box helicase 60)
- Dhx9 (DExH-box helicase 9)
- Hspbp1 (HSPA (heat shock 70kDa) binding protein, cytoplasmic cochaperone 1)
